GSE164874 5 V 0 PREDNISOLONE HUMAN
Homo sapiens, Enrichr library RummaGEO DrugPerturbations 2025

Study: GSE164874
Set type: genes differentially expressed after treatment with a drug or compound
Resource: https://rummageo.com/

Up-regulated or higher (1298):
SEC14L5, ZMIZ2, PIF1, PPP2R1B, FZD5, TXLNG, ATP11A, ZNF532, TACC3, ZNF281, FHDC1, KANSL1, MARK2, DSPP, TOMM40L, PHLPP1, HERC2, LONP1, CYP2A13, INPP5D, CERS4, HNRNPAB, ANKRD27, NSUN2, PRIMA1,
IRX4, ASPHD2, SLC25A19, EPHB6, TCN2, PRIM1, HIP1, KIF21A, ELP2, CTTNBP2, ZNF331, JARID2, CDC25A, DRAM1, PIK3R4, FCGBP, MRS2, CCDC88C, TSFM, SLAIN1, EXO1, ESRP1, CD200, FGFR2, FAM124A,
BUB1B, TRIM24, WDR59, SKA3, CCDC136, UTF1, GMPS, RHPN2, CARMIL2, RAP1GAP, NUP133, KIT, SOAT2, FKBP4, LMNB1, ENOPH1, NIF3L1, GRHL2, RAB3B, LRRK1, ATP12A, PSMD7, GFPT2, MREG, SRRT,
RRM1, MAD2L2, SOX2, IMPA2, VSIG2, WDR1, LIN9, TTBK1, ZNF649, THEMIS2, EXOC2, AK4, SEC23B, ARID1A, SLC38A9, MORC2, SWAP70, OTX2, NR6A1, GTF2E1, TALDO1, METTL8, MYCN, SEPHS1, SLC6A6,
APOC1, CPNE7, EXOSC1, C13orf42, FASTKD2, KCNK5, RIC3, COPS3, SAMHD1, GCN1, APEH, GDAP1, NLGN4X, YJU2, GPRIN2, KHK, COL4A6, RNASEH2A, H4C15, HROB, NAE1, MCMBP, KDM6A, NHERF1, IPO5,
KCNQ2, MINK1, SEPTIN3, WWC1, EME2, YY1, CELF1, KIF3C, MAT2A, SYTL1, ZNF613, ZNF101, ZWILCH, PRR11, CCNYL1, KLKB1, WDR62, PPP4R1, SYT2, GABRB3, ADAR, SNRNP200, DMKN, UBR5, TTC39C,
IWS1, COMTD1, IGSF1, PAICS, UTP20, TSPAN6, MRPS15, CYFIP2, HCFC1, TGFBRAP1, TMEM151B, NMT1, MIOS, PSAT1, LYAR, KIF1A, LAMTOR4, WDR75, TDP1, ADNP2, DAZAP1, DNAJC11, ZMYM3, GTF3C2, HOOK2,
NDC80, PELI1, MTARC1, REXO2, HSD11B2, CREBL2, CTBP2, SLC12A8, TAF4B, CKS2, IGF2BP3, PSMC3IP, STK39, NUP160, GYG2, PRMT5, SETD6, PIP5K1B, FRAT2, PSMA6, RHBDL3, MRPL47, GSTCD, SPAG5, DDX25,
CNKSR3, JPT2, RRP1B, KDF1, MUSK, LZTS3, NUP85, AATF, RNF168, CENPI, SRPK1, PLCH1, HMGB3, ARPC5L, SLC25A2, TJP2, LOC102724560, SNTG2, RNF135, SACM1L, NOL7, CACHD1, RPS6KA1, ILF3, BCAP31,
DIAPH1, TDP2, SRD5A1, PHC1, NOVA2, ZIK1, RHNO1, DHX9, ARHGEF19, LSG1, MCM6, TMEM125, GRTP1, RORA, YEATS4, HSPA14, MIX23, TLE1, WNK2, OR13A1, CSMD2, FAM131B, EPPK1, UNC5D, MOCS1,
VSIG10, LPAR2, BTBD17, LRIG1, CCT2, DAPK1, NUP43, WDR33, SMG7, SH3GL2, CLN6, GMPR2, SLC25A15, ABHD12B, PTMA, PDXDC1, DNMT1, PKN1, LRR1, RIMS2, ANKRD24, TTF2, CEBPZ, TEDC2, LHFPL3,
MSH6, TJP3, MBD4, SET, DTD1, OSBPL10, SLC7A3, GM2A, GPANK1, KDM5B, TEK, ANO9, UBE4B, PAQR5, FOXM1, HSPE1, USP54, POLE2, STON2, PTBP1, KIF20A, CPVL, LYN, ZNF738, URB2,
CTSV, TOE1, DOCK4, FBN3, PKP4, PIWIL2, RNF220, WWC2, ATP2A3, KNOP1, WDR35, LRRC8B, SLC37A1, PLEKHB2, RUMY1, SNRPA1, ZNF93, IFNLR1, PDE3B, FLT1, TMT1A, EPB41, ARHGEF26, STK35, NDOR1,
BEND3, GINS4, SLC6A4, ABCC1, ZNF551, UGDH, SEMA4B, EFNB2, HAT1, LRIG3, MUC4, RBFOX3, RFT1, CELSR2, CHAF1A, FERMT1, CCDC47, DUSP6, DYNC1LI1, NOP14, USP9X, PPM1H, BCOR, UNC13A, NMRAL1,
FEN1, SLC2A14, CAP1, MTHFD1, UBA2, NUP210, UBALD1, GABRP, NDUFAF4, KRT8, INO80, EWSR1, ATP6V1C1, CCNA2, LRRC42, GABRQ, CDCA2, CSTF2T, SYT13, MTRR, CNBP, ZNF217, METAP1, AFDN, HSD17B4,
EPCAM, MYBBP1A, WDFY2, BMAL2, PEBP1, LRRTM4, SLC11A2, APOE, POLR1A, GALNTL6, PSRC1, KIF2C, SNAPC4, NVL, IGSF9, MAP7, ARF3, CRIP3, CDC123, ATP6V1B2, NSUN7, ENSA, F2RL1, PLIN4, IDH1,
HNRNPA2B1, ZBTB39, TRIM39, MYBL2, MRPL18, FBXO28, IFITM1, PRMT6, ELOVL6, UCHL1, MARVELD2, INAVA, PNKP, GCNT2, THY1, LY75-CD302, NOP56, MT1G, OCLN, SSRP1, SIPA1L1, UTP18, ZNF114, RNF114, FCHSD1,
ARHGAP22, DNAH11, ZIC2, ACTN1, HLA-C, SEH1L, MRPS27, PDPR, KPNA2, FKBP1B, RET, FASTKD5, MATK, PRRT3, STEAP3, ESPL1, ING5, MCCC2, PRSS8, ACE2, ST6GAL1, LRP8, PLCG1, PPP4R4, ARID3A,
CDK7, ADD2, ADCY1, CTCF, CA14, PINX1, DPY30, TUNAR, CDC26, SCD, PIH1D1, ACAP1, XRCC6, AP2B1, PSME3, PRMT3, PLEKHH1, CCNJL, JADE3, TESMIN, CDCA8, MAP3K21, PRR13, PARN, VAT1L,
TEX10, NDUFAF7, RAD54L, PSMD1, KRT19, ZWINT, NDC1, JADE1, MAEA, MRPL11, GTF3C1, ACTL6A, MLH1, ZIC3, CDCA7L, ACACA, NIP7, HNRNPM, CGAS, CYB5A, KDM4A, LMTK3, DPH2, PIGW, UNC5B,
SYN3, DNAAF2, STK24, SLC7A8, PSMD14, CCT8, GLDC, ANOS1, HTR7, PLEKHA7, SSBP1, GGCT, FZR1, PAIP2B, KRT18, CHKA, BRD8, RRS1, HSPA4, ACTN4, WDR77, ZNF620, TSR1, ARID3B, GCLM,
CCZ1B, ASRGL1, KRTAP11-1, FSD1, HLA-A, GNA15, SLC2A1, CACYBP, HDAC2, SLC22A23, PPP2R5A, CDHR1, SACK1G, SAP130, CALN1, MANBA, KCNK6, DHRSX, RBPMS2, SRSF2, LRRC45, TIMELESS, B3GAT1, CCT5, SLC39A1,
CD24, MYO1D, RAB11FIP1, POLE, CAMKV, MGME1, EEIG1, ZDHHC23, TRIM6-TRIM34, CNMD, ACE, TICRR, RNF44, ZNF398, ADH5, NUDT5, PLCB3, SLC6A15, CPSF3, HELZ2, UCMA, DDX28, TRABD2A, SEMA4D, SYNGAP1,
TRIM25, SMARCD1, EZR, KIAA0753, POLD3, TMEM178B, LPAR3, EP300, ZFP42, DPPA3, RAB38, IGF1R, OARD1, LIN28A, TYRO3, HAUS1, GALNT6, ALDH16A1, PPP2CA, SNRNP40, DDX18, PHF5A, CHRNA5, CDC45, ZDHHC12,
ACTR3B, ZSCAN2, DHFR, PSMA3, HNRNPC, DDX56, CTDP1, RNASE9, GALNT12, USP32, ZIC5, PDZD4, PRKCD, CECR2, DIDO1, TERF1, PDIA3, ISCA1, SLC27A2, BIRC5, PROSER1, UNC93B1, MARVELD3, B4GALT5, HSP90AB1,
BEND4, HSP90AA1, ADCY2, RAB25, RDH11, ADSS2, CPOX, CDCP1, UBAP2, GPRIN1, SLC16A1, INPP5F, RANBP1, COQ8A, B3GNT7, ACVR2B, F11R, OLFM1, ZNF589, MYOZ3, TROAP, HSPA9, EXOC6B, SMC1A, XRN2,
HAS3, RPN2, AKIRIN1, CISD2, CTC1, HSPA5, ISOC1, SEZ6L2, SORL1, SUPV3L1, C6orf132, NUP153, SCAF4, SLC17A9, SNRPF, GABRA5, HHLA1, SAE1, BUB3, SACK1D, IGSF9B, UGP2, THYN1, WDR48, DHX33,
GTF3C4, MUC3B, PUS1, SRFBP1, MRPS9, MCM7, SPDL1, PTPN6, SEC11C, DHX15, ARHGEF5, GULP1, HSPA2, LGALSL, LAMC3, ITPR2, DDX46, ZNF850, GALNT15, TAC4, NLGN3, DCUN1D5, EFL1, PDE9A, DPPA4,
RBBP8, XPO5, SNRPD2, MCM3, SPCS2, SF3A3, DSCC1, PGGHG, STIL, CELSR3, ALDH18A1, MPP2, TNFRSF21, CCNB1, MTOR, GAP43, PDCD2, GPR27, IGDCC3, CDC16, GNG4, ZNF792, UBE2L6, PRR12, DNAJA1,
AGO1, TCF7L1, AP1S3, PHGDH, SPTBN2, PRSS16, DEPDC1B, STAU1, CRABP1, PPP1R26, ISG20L2, RFWD3, BID, FANCA, NAA40, PRKCZ, PIM2, BRCA1, DTL, PRIM2, CHD8, GALNT14, CD79B, DDX23, RRP36,
YWHAH, CSE1L, THRAP3, PELI2, ATP1B1, CLDN4, CTSC, STX6, JPH3, FLT4, CENPH, RARRES2, MCL1, ATXN7L1, DDIAS, KPNB1, BRINP1, KDM3B, COASY, RABGAP1L, BCR, SMARCC1, ADAM23, POLR3G, ICMT,
PIK3CB, RBM19, NCAPG2, TAF5L, AUNIP, EHMT2, HNRNPF, BRIX1, MRPS23, CHAF1B, CCNE1, ACAD8, LARGE2, SF3A1, GNPDA1, DNMT3B, IQGAP3, SDSL, MCM5, CNDP2, MAPRE2, FANCD2, TMX2, UTP4, LRRC8D,
PAK1IP1, GTF2I, FHOD1, SV2A, SEPHS2, GSR, GUCY2C, MTMR12, VWDE, SH3D19, MSH2, PUS7, SFPQ, SUPT16H, CCNB2, SGO1, WDR43, CHGA, HJURP, STK36, NUP205, MYH10, PMM2, UBE2O, APMAP,
METTL13, XRCC5, NUP107, WDR90, ORMDL3, RRM2, SPECC1, EIF4E, PTPRJ, ZNF142, NOLC1, TRIP13, ARAP3, KDR, CABIN1, GOT2, PTPRF, TMSB4Y, PRKAR1B, DKC1, UGT3A2, TDRP, NT5DC1, MRPL16, STMN3,
ASH2L, CDH15, PLCXD1, TAFA4, DNAJC5, MCM10, ANXA3, POTEF, TP53, STARD7, IGSF8, DNAJB6, TMX1, ZBTB3, COL9A1, TRAPPC10, KDM2B, PCNX2, EBPL, NELL2, NCAPD2, JADE2, FASN, FIRRM, PLSCR1,
HLA-DOA, RBM47, GRIK5, SAV1, PAXIP1, TMBIM6, TIMCC, AARSD1, KIF4A, TTI1, RBPJL, DHX37, COTL1, WEE1, GRM4, PPRC1, MED20, USP44, GSPT2, SLC3A2, GPX3, CDIP1, IFRD1, NCAPD3, SLC39A14,
NQO1, STIP1, RTN3, DDX1, USP39, TRIM46, PPIL1, CYB561, RCC2, STXBP2, XPO7, PAGR1, SLC26A6, ARMCX5-GPRASP2, IGF2BP1, NMNAT2, CCT4, CHTF18, TRERF1, ETV4, USP7, EPS8L2, CARMIL1, NUP98, BUB1,
OAT, CPNE1, BAZ2A, SPINT2, ZNF691, MIS18A, CHEK2, NUP35, NIPAL3, FGD5, VSNL1, NUP54, QTRT2, SLC43A3, SHPK, LARP1, TM7SF3, WBP11, GTSE1, TBPL1, H3-3B, PODXL, TRIM14, PITPNC1, ZC3HAV1,
MELK, SLC31A1, GART, FLNB, SFMBT1, IQGAP2, ACAA2, ERH, GRID1, NUP155, MAP3K4, PHF21B, IRS2, PMEL, GCHFR, SLC2A3, NLK, CACNG7, CEP85, CDC42BPG, CLNS1A, PRKAB1, TESK2, STK33, CDC25C,
LDHB, SENP1, TPGS2, EIF4EBP3, HNRNPU, VAMP8, POU2F1, SLC5A6, OVOL2, VOPP1, BMS1, IFI30, TAF7, ACBD7, CGNL1, OIP5, RBPMS, FANCI, PLS1, PACSIN2, CLIC1, HPDL, AJAP1, RFC4, DHCR24,
TTK, CLDN19, ATCAY, TPX2, YWHAE, TCOF1, ZNF134, WDR12, SHISA9, SELENOV, MFGE8, EI24, CENPW, LRRC8A, MGST1, DNAJA2, PPL, MASTL, NASP, PPM1B, C19orf33, ANAPC1, MSI1, ERCC6L, NPM1,
BICDL1, NDUFV2, FA2H, AFF1, CHCHD3, HSPD1, FXN, TGIF1, SEC14L3, RND2, TCP1, ITPR3, PCYT1B, ZNF33B, ZNF544, GLB1L2, MYH9, PROCA1, KCNK12, FAM222B, CACNA2D2, POC1A, SLC16A10, PPY, HSPH1,
SLC1A5, LARGE1, HUWE1, PLXNB1, TMEM14C, MYO1E, TXNRD1, CDC6, MRPL57, SALL1, ZBTB44, DDX11, VCL, DUSP5, RELCH, IARS1, OCIAD2, NANOGP8, CALCA, CIAO2A, GEMIN5, CREB3L4, CNOT1, TTC19, TMEM266,
CASC3, DAXX, CORO2A, PCDHA11, RECQL5, LPCAT1, RPA3, MED29, DHX34, ETF1, RRAD, LINGO1, WDR89, ZMYND8, B3GNT2, RASAL1, TBC1D4, CLSPN, C17orf75, ITLN2, LRATD2, ANKRD28, YWHAB, STRBP, PTPN9,
CKS1B, LTA4H, ZW10, MCM4, MYO19, DRAXIN, ATIC, NARS2, KDM1A, DIAPH2, SBK1, GLUL, PELP1, GINS1, SDC4, ZBTB2, INCENP, ALG1, PLEKHO2, NAP1L3, PWWP2A, PPT1, SERINC5, ADAMTS19, RMI2,
CHEK1, ACOD1, CGN, TIMM10B, ICA1, HDAC1, INTS3, CDK9, FKBP5, ALDH7A1, ZDHHC22, SDC1, PSMD11, HAUS5, UMPS, LRRC4, BDH1, ARFGEF3, FANCF, PDIA6, HOOK1, CLDN10, PDCD2L, HIRA, PRKCQ,
WDHD1, GMNN, KIF23, EMC4, ZNF614, PLEKHG4B, TENT4B, PLPP2, TSGA10IP, CPT1B, SART3, GLRX3, PPP2R2B, FBXO2, ARHGAP44, CARMIL3, CCND1, MRPL13, ZNF689, ZNF90, PPP1R13L, SALL2, NANOG, TNPO3, APLP2,
DUSP16, PNPT1, SRSF7, MYO5C, C1orf115, EHD3, MBOAT1, MAP3K9, DFFA, CTPS1, CCT6A, LAS1L, IL27RA, TXNDC12, TMEM132B, GLYR1, KIF5C, SINHCAF, MPP3, SLC25A13, CENPN, PARG, WDR4, KLK13, DCAF13,
STX3, DOK4, RAB33B, ABRACL, FHIP1A, NLN, EARS2, SLC20A1, COLEC12, TCF20, UGT8, SRBD1, AFG3L2, SHANK2, RAP1GAP2, UNG, TPST2, COA7, SACK1H, PCNA, DDX39B, ZBTB9, PARP1, NEMP1, CENPU,
RRAS2, FLVCR1, SLC37A4, VWA8, USP51, CHRDL1, CDYL, DHX35, PSMG1, LAMA1, HLA-B, POLE3, DARS2, NUDT15, CPT2, DLGAP5, H2AZ1, TIAM1, KCNS3, FCHO1, PRKD2, MLEC, TKT, NARS1, NFE2L3,
PLPP6, DPEP3, GRID2, SSBP3, TOM1L1, AP3B2, NAT10, ALPL, RAN, NEU3, RAB11FIP4, ADA2, GLI2, CPSF2, ENTREP1, NFATC2IP, TDRKH, BAX, PRDX1, CDCA5, TRIM71, TONSL, ALG8, CHMP1B, GIGYF1,
ZNF384, ORC6, PFAS, IGFBPL1, UCK2, NSG1, RCC1, ILF2, SCGB3A2, NBEAL2, WIPI2, ADGRV1, OAZ2, SEMG1, HTR3A, SALL4, ZSWIM5, ZNF587B, IQSEC2, SOX13, OGFOD1, DSG2, ERVMER34-1

Down-regulated or lower (1087):
DAPK2, SPON1, RWDD2A, RYR1, OLFML2A, TMPRSS4, BLCAP, SESN3, RGCC, COPB2, P2RX1, TRIM72, SPRY2, COL5A1, CIMAP1C, DENND5A, DYNC1I1, PPFIBP1, MN1, TMTC2, C5, EIF2S3, KIAA1755, SEPTIN5, ARL10,
DDX60, TNNT1, KIAA1549, BCORL1, C14orf132, TNFAIP1, E2F8, FBN1, SLC35D2, EMP2, LRRN4CL, MINAR1, BPI, SYTL2, WIPI1, GREP1, TMLHE, ECM2, TPT1, GJA5, NUAK1, TRIM55, OTOR, DCLK2, MTURN,
CEP295NL, NBPF1, NRG1, TP53INP1, SMYD2, NOL4L, RGS12, KDM1B, RHOBTB3, PARP9, ATF7, TSPAN3, PTGES2, OAS1, THBD, GPC3, MSX1, DRP2, WWTR1, SH3BGRL, KLHL13, TIMP2, TTC3, LRRN1, REEP1,
PLPP3, C1QTNF3, RNF144A, LIMA1, ELK4, OPTN, PDLIM3, GSTM2, PTPRD, YPEL5, PDLIM5, STK24, ENC1, JAM3, ACBD3, BTG1, KBTBD11, LIX1L, PSEN2, PIK3R1, GAB2, EPB41L3, DCX, CDON, MTSS1,
STARD8, SMAD3, MLLT11, PRL, ARMCX6, TANK, IGF2R, MRAS, TPM2, LRP12, SLIT3, MAP4, ENOX1, ADPRM, TTC28, PITX2, CDC42EP3, KCNE4, LMCD1, SERPINB6, USP40, RHOBTB1, IAH1, GXYLT2, PCDH18,
MAP3K13, CACNA2D1, SVIL, ARK2C, AKR1C1, AVIL, APOBEC2, CYTH3, GPX8, NHSL1, AKAIN1, ARHGAP9, GGA2, TRAF6, SOX6, GIT2, TBC1D1, ATF6, SERINC1, INSIG2, ASXL3, DHX32, ARHGEF25, PHF20L1, DDHD2,
TNFRSF19, CHODL, PRXL2A, PLIN2, DENND5B, CFL2, DYRK4, PDE4D, PLEKHA2, STIM1, ATXN1, LRRC7, KCTD20, MOK, GLI3, ZNF804A, NFIB, PTPRM, RBM18, TRIO, STYXL2, DEPTOR, APCDD1, BICC1, ALPK1,
SEC22B, OLFML3, LMOD3, TNS3, CALCOCO1, FRZB, COL16A1, SHISA2, PURA, LZIC, NANOS3, RHOU, CRYAB, VAX2, MAST4, MYL6B, SETD7, PRKAB2, GSTM3, PCDHGB6, CACNA1C, TMEM26, AMOT, PIK3CA, KIF1B,
FAM161B, TARS3, GPR37, NOTCH2, RASSF3, ESD, ZBTB20, VGLL3, MBNL2, TIMP3, RARB, ASB11, TRIM54, ARHGAP31, DDR2, PLAGL1, C2CD3, ATP1A2, ELOF1, ANKRD6, GOLM2, TRAK2, HHAT, DENND2A, H1-0,
F13A1, SP140L, NBPF10, ANXA1, TDRD7, SMIM44, TMEM182, COMMD3-BMI1, COLEC12, PRDM2, TM2D1, ATP2B4, ADAM12, SNX3, APAF1, VGLL2, HOXA6, PDE10A, ACVR2A, TPD52L1, KCNN3, GLIS3, COL24A1, MAF, PRKCA,
ULK2, NNMT, NID1, KAT6A, LRRC57, GSTA4, POLR2J3, HOXA2, KLF3, CORO6, SRGAP1, TENM4, TAPT1, EBF3, TCAF1, B4GALT1, PXDC1, TTYH2, TMEM263, SMIM3, EDN3, PRKAR2A, MARCKS, FILIP1, SNAI2,
HECTD4, BACE2, TCIM, HECA, ARPIN-AP3S2, TRIM69, ARRDC4, MARCO, RBM5, SYNPO2L, GOLGA2, LRRN3, ARL2BP, ADAMTS5, SMTNL1, FYN, TULP3, ENAM, FBXW7, ZNF280B, DYNC1H1, CCDC169-SOHLH2, DCAF5, SERTAD2, MOXD1,
SBDS, OR6B1, SYT15B, SNX18, LDLRAD3, CRISPLD2, ARHGEF6, NEFM, NRP2, MEST, KDELR2, TEX2, MIDEAS, SORBS2, DIP2C, ITFG1, RNF24, F2RL2, CDC25B, STK17B, CASS4, NCAM1, COL12A1, KIFAP3, CNKSR3,
DAZAP2, PIK3R3, SEPTIN4, TEAD1, SRGN, DEPP1, SEC23A, CILP, ARID5B, HS6ST2, BCL2L2, WDR19, CAMK1D, LTBP3, TRMT9B, PCGF3, AKAP6, PLEKHG7, SGCE, CHD3, ZNF518B, TOM1L2, GPR155, CPE, CD302,
SGCD, FTO, NBPF14, JAM2, CCDC92, FBXO10, NBAS, TGFBI, SLIT2, PPP3CC, FKBP9, RYR2, PFN2, TNNT2, AFAP1L1, PXMP2, EXOG, DISC1, CRPPA, FOSL2, GTF2IRD2B, MAN1A1, MILR1, ZNF706, DAAM2,
NBPF8, HTRA1, ALPK2, SPARC, KRTAP3-2, TNFAIP3, SLFN11, TNS1, ACSL1, SMAP2, SUSD1, MAN2B2, SGCB, CTSK, TXLNB, CDV3, NTNG2, PTGR3, MYO18A, STOML1, SCARA3, SH3BP5, ANXA2, IL6ST, SFXN3,
SYNE1, MAP6, SLC16A4, KLF12, TTLL11, BHLHE40, FRMD4A, MEF2D, SYNE3, SULF2, TRPS1, PPP1R3C, TBC1D20, SPTBN1, NMNAT1, C5orf24, RBMS2, WDR44, SLC15A2, TMED7-TICAM2, GRIP2, ZKSCAN1, YOD1, DOCK9, DYM,
GOLGA3, ERC2, CAPN2, TTLL3, ENO3, WDR47, SNTB1, NIPSNAP3B, PRIMPOL, KCTD12, SYNPO2, RIN2, POPDC1, NABP1, HIVEP2, KREMEN1, LRIG3, APBA1, PGM5, KDM3A, KIF24, WLS, DYNC1I2, FYTTD1, SCN7A,
ZNF555, SLF2, ADAM19, SPG21, CREB3L1, ANKRD44, ZFHX3, TENM3, WNT5A, JCAD, CYB5R1, RFTN1, STARD13, LRRC27, TMOD1, ANKRD13A, TET2, PPIC, ANTXR2, PDE1A, NACA, SAR1A, AKAP13, FNDC5, PLXDC1,
TXNIP, P4HA3, PDE4DIP, ACTG2, SCARB2, NRP1, SYNJ2, RAB5B, NFKB1, SCG2, MYH13, GSTK1, COL23A1, SCAPER, PRDM11, GAS1, GPC6, ZNF699, LDB3, COL25A1, KCNMA1, HCFC2, ZHX3, PEG10, DPF3,
PAX2, VSTM4, LRCH1, CCDC3, BMP4, C1orf105, TBC1D9, EIF4A2, CPQ, LMO7, MAGI3, MYH7B, PLOD2, TRAF5, LAMA2, SIPA1L2, CD99, JPH2, DENND2B, CCND2, FLRT3, SLC25A12, MAPRE3, SNX19, ARFGAP3,
APPBP2, DIPK2A, LIMCH1, RELL1, SGCG, ZNF641, PKHD1, THBS3, RASSF4, MOCS2, PPP1R9B, LSAMP, LTBP1, CAPN6, AFAP1, LDLRAD4, SIL1, LNPK, ADARB1, JAK1, DPYSL5, VPS37B, KCTD18, GLYAT, MPP2,
ARHGEF37, RRAGD, EIF4B, ZC3HAV1L, ZNF704, QTMAN, FOXD4L5, CHRNB1, SHISA3, BBOF1, PDGFRB, SERTAD4, SCRN1, KDM6B, MYH4, NAV3, TMTC1, PPFIBP2, SRGAP2C, ADAMTS12, AHNAK2, C3orf70, ZSWIM6, EMP1, PRICKLE2,
SOX11, SQOR, NEK7, UBE2D4, MEGF10, HIF3A, TSPAN12, TLCD2, UBE2J1, LAMB1, CDK8, C22orf23, DNAJB4, CNTN5, COL15A1, GPX7, FKBP14, HRC, TSHZ1, PCDH7, RAG1, FZD4, CAMK2D, TMEM167B, CSRNP2,
MVP, SCD5, PPM1K, KCNH8, FSHR, MFAP4, KLHL31, RNF103-CHMP3, CEACAM16, OLA1, PKIA, NEXN, ADGRL3, AMPD1, NBPF20, FRY, AFAP1L2, NID2, OPN3, AGL, MXRA7, ATL3, TTC7B, ZNF438, CD99L2,
MAP4K4, HOXB4, GSDMB, C10orf71, PRMT2, SERPINE2, LGI2, ASXL1, WSB1, SEC31A, NR3C1, FNIP2, PLEKHA4, CD59, CCN3, CD247, TWIST1, DCHS2, THBS2, PAMR1, COL4A5, SPRED2, CAVIN4, TCEAL7, TSHZ3,
AKR1C2, HOXC6, CASZ1, ETFA, S100A6, CKMT2, TRIL, ITPRID2, CARNS1, PRSS56, GLT8D2, SEPTIN6, RNF150, RAPH1, NIN, IL1R1, MDGA1, PRNP, FRMD6, COL11A1, ZCCHC24, ITPRIPL2, COL6A1, RNASE4, ZNF436,
MSRB3, HEY1, SMARCD3, KRT40, TMEM131, HOXC11, CDH11, COL14A1, KY, BPNT2, GUCY1A1, ZFPM2, CACNG4, STK31, ADAMTS2, LRRC39, TCEAL1, ALPK3, TEX14, YIPF5, VIM, ARMCX3, LOX, USP3, SLC1A4,
NCOA1, KLHDC10, SPAG17, MXRA5, HGSNAT, NEK6, TP63, SERPINF1, RUNX1, KCND3, CYBRD1, CLIP4, FAM168B, PYGO1, BCL6, HOXD8, GALC, RUNX1T1, RIOK3, NDUFA10, ITM2A, TSC22D3, NIPSNAP2, RNF103, PDGFD,
POLR3GL, MYCBP2, FILIP1L, PPARA, PPP1R12B, SOAT1, MYLK4, ATP9A, EPHA4, BCL2, FYCO1, SETBP1, LRRC17, SSPN, DOK5, ARSJ, HOMER2, MYF5, ADAMTS9, HADHB, SMAD9, ACTN2, DAB2, COPA, PDGFRA,
BMPR2, MTCL2, PTPRT, MICOS10-NBL1, PRR32, SH3PXD2A, MPPED2, ARHGEF3, MLLT3, ENDOD1, INKA2, NEXMIF, CDH13, ABLIM3, DNAI3, PDZRN3, FSTL1, YAF2, KCNK2, SIRT2, THBS1, TSC22D2, PIEZO2, BOC, CSGALNACT2,
DDX60L, PPP3CB, MACROH2A2, PEX2, SULF1, FSCN2, TMEM117, KDELR3, EOLA1, P4HA2, METAP2, POGLUT3, EVI5, EPS8, FMO1, BACH2, PRKG1, ITGB8, TTLL1, FCHSD2, PLXNC1, P4HA1, GATM, SPTAN1, CCDC80,
CELF2, SKAP2, C11orf87, NFYA, OLFML2B, CALU, RNFT1, CYP27C1, PLCD4, TULP4, ZFP91, MFSD1, NNT, RNASE12, ADRA1B, CLMN, PALM2AKAP2, RPS4Y1, RBFOX2, CXCL10, PPFIA4, ARHGAP24, IGFBP3, PALLD, RALB,
COLGALT2, EGFL6, ZIM3, AMOTL1, RPE65, SEMA3D, TLCD4, DCAF6, ABAT, SIRPA, PMPCB, VASH1, ZFHX4, COL5A3, POU3F3, CRYZL1, MS4A8, FLRT2, ABL2, RTN4, MMP14, SLC25A30, AGTR2, TBX15, SRR,
BEST3, ZNF25, HSD17B11, HIPK3, FKBP7, DOC2B, GALNT10, TANC2, PRKAR1A, GRK4, NFIA, ZNF587, DLC1, PRR16, ARHGAP10, PTN, MIMS2, SRGAP2B, MEF2A, C6orf89, SVEP1, OSR2, ZBTB18, SMARCA2, PAX7,
PTGFRN, HIVEP3, GYG1, PDGFC, SSC5D, PLXNA2, STX12, SCN3B, EBF1, DHFR2, FRMPD1, DNASE1, PCDHGB4, LSM11, KLHL29, ACTR10, ARHGAP28, MYH2, TNNC1, PLCE1, H6PD, SPAG6, ALDH1A1, LBX1, MYOM3,
FST, DIRAS3, MKRN2, SLC12A2, TMCC1, PID1, NKD1, TMCC3, SULT1C4, PTPN21, FAM174A, FKBP15, GPNMB, ZNF516, CLCN5, SLC24A3, METAP1, TSHZ2, COMMD3, PLP2, PTX3, FMNL3, GNS, COL21A1, MTERF2,
ASB8, WBP1L, NRK, MFAP5, MEOX2, ERAP2, ANK2, TMEM131L, OLFML1, ARMCX1, SPATS2L, FAM114A1, EDNRA, NT5E, KLF5, ADAMTS18, RCBTB2, FN1, SLC17A5, ITGA5, TRIM44, SEMA5A, CRTC3, DECR1, PLK2,
PDGFRL, INPP4B, RHOJ, MAMDC2, LETMD1, RASSF2, TCF12, CTHRC1, PLAT, B3GALT2, ADCYAP1, PPM1E, CNOT6L, RIMBP2, PI15, MTSS2, ANXA6, KIF26B, TMEM200A, FOXK1, ANTXR1, EHBP1L1, PARM1, CDK6, SPTB,
FMN1, AFF3, EVL, ZNF287, SPSB1, CCDC32, MYO16, TMEM72, GAS2, CSAD, AMPH, ZNF106, PPP1R18, TRIM38, IFIT1, C12orf76, ZNF713, ARLN, GNG11, TLX3, TENT5A, FABP3, MPZ, APOL5, HTR3E,
APOOL, RBFOX1, LOC102724023, NES, C4orf54, ACOT11, KLF6, RNF217, SEPTIN11, PCGF5, HOXB13, C1orf198, CNN3, GFRA1, CACNB1, OSBPL6, SH3GLB1, FBXO32, ZBTB47, NPEPPS, COL6A3, CORO1C, VLDLR, LAMA4, ATP2B1,
GNE, GSG1, PRSS23, PDE1C, POLH, ITIH5, ADAMTS17, LHFPL6, SORCS2, RIPOR1, CREB3L2, MYO18B, RC3H2, MED13L, SAMD4A, CFH, SPARCL1, MITF, ZEB2, CCNI, KRABD2, GOLGA8A, RBP1, ZNF70, TANC1,
NBPF15, RBMS3, FBN2, FNDC1, REPS2, ADD1, CCNG2, EGFR, MYOF, ITGA4, HOXA5, COL5A2, RGMB, EN2, LPAR1, HEYL, TOB1, FBLN5, SYTL3, SOCS5, RECK, SRGAP2, IGDCC4, MATN2, CRYL1,
BACE1, LRRFIP1, SEMA6D, PRKCSH, STK39, BTN3A1, GLIPR2, SSBP2, PARVA, FRMD3, FAT4, GLT8D1
